# minocycline-7436

Organism: Homo sapiens
Source: Harmonizome dataset CMAP Signatures of Differentially Expressed Genes for Small Molecules
Set type: small molecule perturbation
Association: gene-small molecule associations by differential expression of gene following small molecule perturbation
Measurement: gene expression by microarray

Increased expression (98):
- ACAD10 (acyl-CoA dehydrogenase family member 10)
- ACVR1B (activin A receptor type 1B)
- AGGF1 (angiogenic factor with G-patch and FHA domains 1)
- AK2 (adenylate kinase 2)
- AKAP17A (A-kinase anchoring protein 17A)
- AKR1C2 (aldo-keto reductase family 1 member C2)
- ALDH3B1 (aldehyde dehydrogenase 3 family member B1)
- APBB2 (amyloid beta precursor protein binding family B member 2)
- APC (APC regulator of Wnt signaling pathway)
- ARHGDIG (Rho GDP dissociation inhibitor gamma)
- ATN1 (atrophin 1)
- BGN (biglycan)
- C8ORF60
- CACNB4 (calcium voltage-gated channel auxiliary subunit beta 4)
- CBX7 (chromobox 7)
- CCDC121 (coiled-coil domain containing 121)
- CDH8 (cadherin 8)
- COL1A1 (collagen type I alpha 1 chain)
- CRKL (CRK like proto-oncogene, adaptor protein)
- CRYBG2 (crystallin beta-gamma domain containing 2)
- CSPP1 (centrosome and spindle pole associated protein 1)
- CUL2 (cullin 2)
- DAPK2 (death associated protein kinase 2)
- DDX51 (DEAD-box helicase 51)
- DLG5 (discs large MAGUK scaffold protein 5)
- DRD2 (dopamine receptor D2)
- DVL2 (dishevelled segment polarity protein 2)
- ENTPD4 (ectonucleoside triphosphate diphosphohydrolase 4)
- EPHB4 (EPH receptor B4)
- ETV5 (ETS variant transcription factor 5)
- FADS3 (fatty acid desaturase 3)
- FBXL18 (F-box and leucine rich repeat protein 18)
- FBXL2 (F-box and leucine rich repeat protein 2)
- FHL1 (four and a half LIM domains 1)
- FRMPD1 (FERM and PDZ domain containing 1)
- FSTL3 (follistatin like 3)
- GADD45G (growth arrest and DNA damage inducible gamma)
- GAMT (guanidinoacetate N-methyltransferase)
- GLRX (glutaredoxin)
- GRTP1 (growth hormone regulated TBC protein 1)
- GUCY1B2 (guanylate cyclase 1 soluble subunit beta 2 (pseudogene))
- GYPB (glycophorin B (MNS blood group))
- HIPK3 (homeodomain interacting protein kinase 3)
- HLA-DMA (major histocompatibility complex, class II, DM alpha)
- HOXA5 (homeobox A5)
- HSPB6 (heat shock protein family B (small) member 6)
- IDS (iduronate 2-sulfatase)
- IFIT5 (interferon induced protein with tetratricopeptide repeats 5)
- IL4R (interleukin 4 receptor)
- KCNH2 (potassium voltage-gated channel subfamily H member 2)
- KDM6A (lysine demethylase 6A)
- KLF2 (KLF transcription factor 2)
- KLF9 (KLF transcription factor 9)
- KLHL26 (kelch like family member 26)
- LAMB3 (laminin subunit beta 3)
- MALT1 (MALT1 paracaspase)
- MAP2K7 (mitogen-activated protein kinase kinase 7)
- MC1R (melanocortin 1 receptor)
- MFAP3L (microfibril associated protein 3 like)
- MID1 (midline 1)
- MPPE1 (metallophosphoesterase 1)
- MYH14 (myosin heavy chain 14)
- NCOA2 (nuclear receptor coactivator 2)
- NDE1 (nudE neurodevelopment protein 1)
- PAQR6 (progestin and adipoQ receptor family member 6)
- PDLIM7 (PDZ and LIM domain 7)
- PIM1 (Pim-1 proto-oncogene, serine/threonine kinase)
- PLCD1 (phospholipase C delta 1)
- POFUT1 (protein O-fucosyltransferase 1)
- PPIL2 (peptidylprolyl isomerase like 2)
- PPP1R12B (protein phosphatase 1 regulatory subunit 12B)
- PTGDS (prostaglandin D2 synthase)
- QKI (QKI, KH domain containing RNA binding)
- S100A13 (S100 calcium binding protein A13)
- SAPCD1 (suppressor APC domain containing 1)
- SIGLEC6 (sialic acid binding Ig like lectin 6)
- SLC11A2 (solute carrier family 11 member 2)
- SLC35C1 (solute carrier family 35 member C1)
- SRC (SRC proto-oncogene, non-receptor tyrosine kinase)
- STRN3 (striatin 3)
- TAF6L (TATA-box binding protein associated factor 6 like)
- TBKBP1 (TBK1 binding protein 1)
- TCF7L2 (transcription factor 7 like 2)
- THBD (thrombomodulin)
- TMEM212 (transmembrane protein 212)
- TMEM63A (transmembrane protein 63A)
- TNFRSF10C (TNF receptor superfamily member 10c)
- TOP3A (DNA topoisomerase III alpha)
- TRIM3 (tripartite motif containing 3)
- TRIM62 (tripartite motif containing 62)
- TRIP11 (thyroid hormone receptor interactor 11)
- VPS13D (vacuolar protein sorting 13 homolog D)
- WDR25 (WD repeat domain 25)
- WLS (Wnt ligand secretion mediator)
- ZKSCAN4 (zinc finger with KRAB and SCAN domains 4)
- ZNF507 (zinc finger protein 507)
- ZNF770 (zinc finger protein 770)
- ZNF771 (zinc finger protein 771)

Decreased expression (98):
GLI3, ZNF365, PLA2G12A, ZNF432, PLA2G10, E4F1, SLC12A9, LAMA5, RPUSD2, SP140L, MBOAT2, ERMAP, CCNL2, TIMM50, CUEDC1, CTSK, SH2D4A, FAM50B, ASPHD1, IL17RA, PRKX, IRAK4, MTCL1, ABLIM3, PCSK7,
SETD1B, PLXNA3, SLC4A2, PLD2, ZNF205, ZBTB3, MCOLN1, RECQL4, TUBA3C, EGLN2, MT1F, SREK1IP1, METTL8, PUS7L, FHOD1, ZKSCAN3, ZCWPW1, FBXW7, THRAP3, PANX1, OGFRL1, OPA3, PARP16, ZNF180, WDCP,
CHST10, GAN, MYO1E, IP6K1, C10orf88, GAB2, MATCAP2, TMEM184B, BPHL, SLC46A3, PSKH1, SEC61A2, CAPN5, ATAD5, PGPEP1, PLEKHB1, MON1B, PRODH, CILK1, MAFG, OR7E47P, TBC1D31, ARHGDIB, LRIG1, GRB7,
KRT13, BBS7, ASB9, DIP2A, PPAN, VPS39, CROT, SLC25A23, GNE, IPO13, ZNF184, GCNT1, CGREF1, PER3, ZNF254, SLC20A2, MED15, LRCH1, PLCB3, EMSY, CDC42EP1, DNAL4, ARHGEF5
